Organism: Homo sapiens
Source: Harmonizome dataset LINCS L1000 CMAP Chemical Perturbation Consensus Signatures
Set type: small molecule perturbation
Association: gene-small molecule associations by differential expression of gene following small molecule perturbation
Measurement: gene expression by L1000 assay

Increased expression (1):
SIRT3

Gene list: L-744832
